Organism: Homo sapiens
Source: Enrichr library HDSigDB Human 2021
Set type: gene signatures collected for Huntington's disease research
Resource: https://www.hdinhd.org/

Genes (289):
ISCA1, MEF2C, PCDHGA5, ZFAND5, ACLY, ATRNL1, CDH12, B3GALNT1, TMEM14C, CABP1, LYRM9, NAPG, LANCL1, GLS, FGF9, SKP1, SLC8A1, ITFG1, BCAS2, PITPNA, OTUB1, DYNC1I1, KIFAP3, ETV1, PTP4A1,
ATP6V0A1, PSEN1, ARF1, GAD1, BNIP3, ATP6V1A, TRIM23, ATP6V0D1, GAS7, MFSD6, GABRG2, UBE2N, ADAM23, SPTBN1, TUBB3, SLC17A7, EPB41L3, FBXO9, TUBB2A, DUSP6, RAP2A, GABARAPL3, SLC25A32, TMEM151B, SRPRA,
NSG1, RAB6A, KCNAB1, PVALB, IGFBP2, INPP4A, TMEM14EP, CHGB, NUDT21, COL9A3, CIRBP, MAPK8IP1, PTPRN2, PRKAR1A, PEG3, IDS, MAPK1, CHP1, TM6SF1, REEP5, NRXN1, RGS5, PGK1, AZIN1, SPOCK2,
KCNAB2, MAG, SLC25A46, ATP2B2, FOLH1, CYP26B1, WARS1, MSANTD3-TMEFF1, SCAMP1, CNTN1, CRH, PCDHGA11, GDI2, GUCY1B1, CCKBR, ARPC4, SH3GLB2, KCNK1, TMEM14DP, TAC1, GDE1, UBXN4, ATP6AP2, COPA, ATP6V1C1,
HBS1L, SNRPN, GNB1, ATP5MC3, NRN1, CALM3, ENSA, RASGRF1, PREPL, PRNP, NCALD, TMEM14B, FGF14, CLCN4, GLRB, TMEM230, RAB6C, ARHGEF9, LAPTM4B, FBXW11, NREP, MFN2, FHL1, SNURF, MAP2K4,
TOMM70, GRIN2A, CPD, SMARCA2, PPP1R2P1, GABRD, CCT2, PEDS1, PAFAH1B1, NDRG3, ACTR10, PRP4K, LGALS8, JPH3, SCN8A, RAB6B, PCP4, HTR2A, VSNL1, IDH3A, TIMM23B, MBNL2, PCDHGA6, TTC3, PRUNE2,
PRPS1, GMFB, RANBP9, MOG, ARPP19, MDH2, DLGAP1, YWHAE, CDR1, VMP1, CDC42, COPS8, TXNDC9, TM9SF4, CALM1, SCG3, HSP90B1, SST, FOXP1, ARHGDIA, ARL4C, HIVEP2, LRPPRC, PCSK1, DSTN,
HSP90B2P, NEFL, FARSA, SCARB2, SLC25A3, DUSP3, FOLH1B, TIMM17A, RSRP1, PSAP, RAB6D, CX3CR1, UGP2, GABARAPL1, USP9Y, PCDHGA10, SMYD2, SYNJ1, PCDHGA3, ITPR1, GNB5, YWHAZ, HSPA8, DNM1L, MAP2,
SELENOT, STMN3, YIPF5, UBE2NL, CPLX2, ACTR1A, RAB14, MACROH2A1, DMXL2, PTPRD, HNRNPA0, PCDHGA12, EGR1, NRCAM, DPY19L1, ARHGEF4, PPP1R2, CAMKK2, SYT1, SNAP25, TMEFF1, TAF9B, RBFOX2, RAB5A, SCD,
GHITM, MAPK9, HACD3, MAP1B, PLCL2, SPCS1, AP2B1, PEDS1-UBE2V1, HMGCS1, RAP2B, TIMM23, TUBB2B, RNF14, GDAP1, VDAC1, NRIP3, ATP6V1B2, DHRS11, CYRIA, RTCA, DLD, SEZ6L2, SYNCRIP, SRP72, B4GALT6,
PICALM, MTMR1, DLAT, VAMP1, PRMT8, NNT, G3BP2, PEG10, ZBTB18, ARL1, PCMT1, SORT1, RGS4, SRSF3, CITED2, PPM1E, ATP5F1B, DCLK1, AHNAK2, SUCLA2, RBM3, NUDT4, UQCRC2, TOLLIP, PGRMC1,
FGF12, APLP2, DLG1, TUSC3, PAK1, DLG3, SRPK2, PPP1R2B, GRSF1, ACTB, LDLRAD4, SYN2, SCN2B, GOT1

Set: Genes Down-Regulated In HD Grade 2 Markers In Human Frontal Lobe BA4 (HG-U133A) GSE3790
Study: GSE3790
